Gene list: DNAJC13
Species: Homo sapiens
Database: Harmonizome dataset CM4AI KOLF21J CRISPRi Gene Perturbation Atlas
Description: DnaJ (Hsp40) homolog, subfamily C, member 13.  (NCBI Entrez Gene Database, 23317)
Set type: gene perturbation
Association: gene-gene perturbation associations by differential expression of gene A following perturbation of gene B
Measurement: gene expression by RNA-seq

Increased expression (285):
C8orf89, CLCN1, CORO6, TGM2, CYP26A1, OPLAH, ZBED6, C1QTNF2, NCCRP1, MRO, NPBWR1, EGFLAM, CAPN14, COL6A6, TNFRSF9, BSX, CALHM2, NYX, WFDC6, SPINK1, PNMA8C, CYP2E1, KCNE4, CABCOCO1, C10orf105,
NFE2, NIBAN3, AZU1, RSPO1, SPAM1, HBA1, C19orf67, TRIM72, NOL3, NOD2, PON3, CLEC19A, DCAF4L1, MUC6, PCDHB6, NANOS3, SERPINA10, HES5, SPINK4, OR10A6, TNFAIP3, POSTN, RNF39, LOC105378220, SIGLEC7,
NMUR1, ABCA4, PNLDC1, TLDC2, PCDHGA12, BTBD19, TMC3, TRPC5OS, MDH1B, ABCG5, GUCY2F, OR2AJ1, PARP10, PRDM1, CCDC38, COPZ2, MUC20, MMP20, MEIG1, TEX53, TSPAN8, TBX10, F5, DLK1, NPIPB8,
LSP1, ESR1, GZMM, OVOL3, ACKR5, TMEM235, SAG, TREX2, TMPRSS6, SYT15B, H2BK1, H4C14, STPG3, H2BW2, ERFE, VSIR, SELP, GNGT2, C3AR1, FRG2C, NR1I3, LDHAL6B, ZSWIM2, ENPP3, CD5,
CD96, PDE6A, EQTN, SLC6A3, MAP3K7CL, USP26, ZNF492, MS4A4E, SLC26A4, ELF4, FAM90A26, SBK3, THPO, CCDC13, TUBA3D, TNFSF13B, MAP1LC3C, PRB4, SCRG1, IZUMO1, ISM2, USH1G, LOX, RAB9B, WFDC11,
RGS4, SPHKAP, SERPINB10, SIGLEC11, MORN5, CST7, BAIAP3, ITGBL1, FNDC1, LRRC46, ERMN, CDH17, RORC, LHX2, LHX5, NCR3, OR3A3, DAW1, KCNC2, DLX3, KLC3, HAMP, NOG, VWA3A, MUC17,
CAMK2A, LMOD2, GML, ABTB1, C11orf16, AGXT2, CAGE1, CLEC18C, CDHR5, TLR10, HLA-DOB, SERPINI2, FSHR, KLK5, KLK11, ZDHHC11B, P2RX1, KLHL1, IL36R, MZB1, OR4M2, ANGPTL3, PPP1R3C, ZPLD1, PADI6,
BIN2, KCNH3, CD86, AOC1, NLRP3, ICAM4, CD22, DRC7, SMPD1, CCNA1, LAMB3, CLEC2A, KCNA7, MEPE, GGN, RERGL, KCNA1, VAX2, LPAR5, LY6G6D, SPTA1, SLC7A4, POTEF, AMER3, EFCC1,
ZMYND10, AKAP13, KLHL10, ZSCAN26, MTARC2, EDC4, MLLT6, C1orf35, ZNF761, ZNF397, ZNF79, ACVR2A, SKIC3, SRD5A1, WDFY3, HS6ST1, STRIP2, CFAP53, AOAH, EBF2, RAB11FIP4, RGS16, AZIN1, TRAPPC13, AREL1,
DNTTIP1, PCDHGA11, TLL1, ADAM32, EGFL8, TIGD6, ANXA2, RHOB, MFF, BMPER, FNIP2, ASAH1, CYB5A, POLR1A, PDE3A, CLCF1, SLC26A6, MTA1, SEC22C, ANKHD1, ZBTB33, NDUFA11, PANX1, HYAL2, RDH11,
SPICE1, POLR2D, ZNF420, STRADA, USP14, EIF2AK1, TWF1, NT5DC2, CHPF, CLPX, USP25, MAPRE2, CES2, ITIH5, SPATA6, AGMO, RCCD1, DNAH12, RUMY2, KIF6, MAP3K6, CBX4, ALDH1A2, APBA1, ZDHHC6,
PPP2R2A, TNNT2, COL11A1, OSBPL10, CAD, CASP3, UNC5C, TET3, ZNF217, SYNCRIP

Decreased expression (161):
HLA-DRA, KLB, SLC23A3, SOX21, CLIP4, EBLN2, TNN, CATSPER4, TMEM233, ARR3, NIPAL4, OVGP1, CYB5R1, RBM15, B3GNT4, SLC24A4, CD300A, SYCP3, VSTM2B, SLC25A43, CYP2A13, CD1D, NETO2, TMEM132E, GJD3,
BCO1, EEF1A1, LGALS12, TTLL13, LOC124902694, LOC124904542, SAXO4, ACSS1, SYT3, CIMAP2, LRRC26, RAB40A, PLCD4, FBXL22, MALRD1, BARX1, CHD1L, MRGPRF, BCS1L, FAH, ZFP62, ATP5ME, CAMLG, CCDC120, MMP14,
SMARCA4, BACH1, DICER1, USP2, ELFN1, MCFD2, NPRL2, POFUT4, FBXL14, MLKL, ACADS, SMIM10L2A, PHYHIP, DNAJC28, ADM5, UGGT1, NDUFB1, H4C5, CTU2, PRUNE1, CWF19L2, WHRN, ZNF653, DZANK1, THUMPD3,
H4C4, CENPO, DHFR2, CHRNB2, LIPI, RAP2B, ERLIN1, TXNL1, OXTR, PDLIM2, IRS4, EIF2B1, DNAJC13, SOX6, NXNL2, PEX11G, DDB2, BEND7, HIVEP3, B4GALT1, PDHB, DERL1, ZNF470, PDK3, HGSNAT,
ZNF775, DOHH, BAIAP2L1, HSD17B12, A2ML1, WAPL, THBS2, PEF1, COQ2, CST6, LDHAL6A, IGFBP5, MATCAP1, CR1, ARL11, TEKTIP1, TMTC1, ANK2, CDC42SE1, KCNN3, SAV1, CREBRF, TMEM170B, LUC7L, FBLIM1,
APLP2, CLINT1, CERS6, ZNF385D, CLTA, RYK, CCDC117, AK5, GBE1, FKBP9, PIGO, RPL24, CLPB, AMT, BRIX1, RPRM, MCCC1, COL12A1, ATF7, APEX1, GRID2IP, MARK3, OSBPL2, MAU2, COX6C,
SAP18, SAR1A, RPL10, ZBTB38, PEDS1, RNMT, DNAJC4, LINC02610, TSFM, RPL5, CDC42SE2
